# CRCGN012_HEPG2_24H:C16

Organism: Homo sapiens
Source: Harmonizome dataset Carcinogenome Chemical Perturbation Carcinogenicity Signatures
Set type: small molecule perturbation
Association: gene-small molecule perturbation associations by differential expression of gene following small molecule perturbation
Measurement: gene expression by L1000 assay

4,4'-methylene-bis(2-methyl?aniline) 5.0 um perturbation at 24 h in HEPG2 (Carcinogenome)

Increased expression (29):
- P4HTM (prolyl 4-hydroxylase, transmembrane)
- ATP11B (ATPase phospholipid transporting 11B (putative))
- GPER1 (G protein-coupled estrogen receptor 1)
- CBR3 (carbonyl reductase 3)
- HOXA10 (homeobox A10)
- RPL39L (ribosomal protein L39 like)
- GARRE1 (granule associated Rac and RHOG effector 1)
- BZW2 (basic leucine zipper and W2 domains 2)
- SNAP25 (synaptosome associated protein 25)
- DNAJB2 (DnaJ heat shock protein family (Hsp40) member B2)
- CSK (C-terminal Src kinase)
- CHMP6 (charged multivesicular body protein 6)
- ADRB2 (adrenoceptor beta 2)
- NR3C1 (nuclear receptor subfamily 3 group C member 1)
- ABCC5 (ATP binding cassette subfamily C member 5)
- DIPK1A (divergent protein kinase domain 1A)
- ABHD6 (abhydrolase domain containing 6, acylglycerol lipase)
- HERC6 (HECT and RLD domain containing E3 ubiquitin protein ligase family member 6)
- JADE2 (jade family PHD finger 2)
- INPP4B (inositol polyphosphate-4-phosphatase type II B)
- MAMLD1 (mastermind like domain containing 1)
- H2BC12 (H2B clustered histone 12)
- GSTZ1 (glutathione S-transferase zeta 1)
- VPS28 (VPS28 subunit of ESCRT-I)
- STIMATE (STIM activating enhancer)
- IKBKE (inhibitor of nuclear factor kappa B kinase subunit epsilon)
- FPGS (folylpolyglutamate synthase)
- GNAI1 (G protein subunit alpha i1)
- TEX10 (testis expressed 10)

Decreased expression (17):
- SLC35F2 (solute carrier family 35 member F2)
- ZNF586 (zinc finger protein 586)
- CNDP2 (carnosine dipeptidase 2)
- SLC25A13 (solute carrier family 25 member 13)
- PPP2R5E (protein phosphatase 2 regulatory subunit B'epsilon)
- RNF167 (ring finger protein 167)
- IARS2 (isoleucyl-tRNA synthetase 2, mitochondrial)
- RGS2 (regulator of G protein signaling 2)
- GDF15 (growth differentiation factor 15)
- TRIB3 (tribbles pseudokinase 3)
- DUSP11 (dual specificity phosphatase 11)
- ACAA1 (acetyl-CoA acyltransferase 1)
- VDAC1 (voltage dependent anion channel 1)
- CCNB2 (cyclin B2)
- LDHD (lactate dehydrogenase D)
- NRIP1 (nuclear receptor interacting protein 1)
- MAP4K4 (mitogen-activated protein kinase kinase kinase kinase 4)
